Gene set: Finger 521 Extrinsic Microenvironment GSE113543 1
Species: Mus musculus
Database: Enrichr library RNAseq Automatic GEO Signatures Mouse
Study: GSE113543
Set type: genes differentially expressed between conditions of a GEO RNA-seq study

Up-regulated or higher (250):
Traf5, Gpr141b, Pdgfrb, Gm42857, Pla2g3, Clec1a, Syne1, Gm14735, Zbtb16, Fgd4, Tns1, Caps2, Pim1, Papss2, Gm42785, Pign, Serpine2, Bmf, Styk1, Lyst, S100a8, Tmcc1, Sulf2, Ciita, Cbx7,
Sytl3, Il6ra, Stox2, Gm14648, Prl8a1, Efemp2, Tbxas1, Rora, Sema6d, Ogt, Nsun7, Pid1, Gm42669, Gpr141, Zfp979, Med12l, Clca3a1, Tmem72, Slc6a4, Mdga1, Slc45a3, Plbd1, Slc7a8, Mt2, Nceh1,
Acad9, H2-Eb1, Ptgir, Abcb4, Gm17132, Insyn2b, Ikbkb, Tspan18, Akap13, Slc18a2, Lama3, Neb, Hsd3b2, Marchf1, Luc7l2, Rab7b, Pnisr, Sfi1, Gm43540, Gm11346, Trim30b, Ctsg, AC132444.6, Slc25a27, RP23-313J14.7,
Hif3a, GM21750, Ccl9, Tlr9, Ccl2, Fkbp5, Filip1l, Usp54, Usp53, Ifi205, Gm14869, Abca8b, GM11698, Clec12b, Gm21244, H2-Aa, Kcnmb1, Ces2g, Aox2, Fbxl20, AB124611, Igkv9-123, Gm38356, Muc13, Xcr1,
Fgfr3, Gm37102, Gm43498, Gm17131, Trpm2, Ppp4r1l-ps, St6galnac2, Lrrc3, Alox5, Tpsab1, Cd3d, Fpr2, Hdc, Pla2g7, Galc, Tlr3, Lag3, Ttc14, F5, Havcr2, Or6p1, Slc9b2, Zfp488, Il1rl1, Gm42927,
Rnd3, A630001G21Rik, Rbm4b, Zbtb37, Hexd, Fbp1, Trnp1, Gm37515, Chil3, Igkv15-103, Mmp12, Cpa3, Lrrc18, Zfp950, Strip2, Arhgef18, Itga2b, Grk4, GM21897, Gda, Btla, Sult1a1, Fry, Rpl30-ps10, Gpr35,
Wfdc2, Dgka, Gmip, Psg16, Glul, Bcl6, Amn1, Gm5970, Phxr4, Mcoln1, Gm973, Spata31f1d, Gm2011, Gm7061, Slc28a2b, Gm44578, Thsd4, Plekhs1, Cd74, Tlr11, 5730480H06Rik, Catsperg1, E030030I06Rik, Gm13722, Nopchap1,
Cd300a, Reg2, Lifr, Clec9a, Septin3, Cxcl9, Gm12335, Gm42718, H2-Ab1, Adgrv1, Prkn, Pirb, Tinagl1, Mid1, Pld1, Stxbp4, Adgrl3, Gm15421, Adamtsl5, Id2, Klf13, Gm14391, GM10040, Cygb, Cpa6,
Plagl1, Mrc2, Aim2, Cyp4b1, Pitpnm1, Gm16503, GM21962, Lilrb4b, Leng8, Gm44715, Sdc2, Ca1, Tent5a, Gm15982, Msrb3, Shtn1, Aif1, Fn1, Gm45038, Ermap, Gm28661, Svil, Cyp4a12a, Ccdc62, 9930111J21Rik2,
Jaml, Tmem150b, H2-Q7, Mpeg1, Spo11, Vamp1, Batf3, Gm43960, Naaa, Acer3, Gm29216, Kdm7a, Asph, P2ry14, Gm45105, Gm7678, Dst, Slc28a2, Ahnak2, Mt1, Ahnak, Wipi1, Fam20a, Muc3a, Rasgrp4

Down-regulated or lower (250):
Pole2 Cdca2 Tubb1 Dhcr24 Ube2c Rpa1 Dntt Prdx1 Smc1a Srsf3 H2bc7 Kat14 Mpp7 Slc39a10 Gm10221 Tuba1c Ube2g1 Ywhaq Elk3 Parp1 H1f5 Cecr2 Bfsp2 Hnrnpu Smc6
Oxct1 Nusap1 Ran Vpreb3 Vpreb1a Ccna2 Hells Arhgap11a Ncaph Akap12 Foxk2 Plch1 Heyl Dnajc9 Npm1 Tacc3 Ube2l3 Mpo Pomp Gm13237 Igll1 Gm10175 Ckap5 Lsm2 Gpd1l
Ttk Cdc45 Chordc1 Tra2b Gspt1 Cdca3 Api5 Txn1 Cbfb Ywhab Cd19 Ide Igkv4-57 H2ac4 Pou2af1 Pkm Incenp Gm5559 Rpsa-ps10 Smc4 Tmpo Ahcyl Mcm5 H2ax Ckap2l
Elovl6 Gfra2 Ptges3 Rag2 Cacybp Skp1 Bub1 Postn Srsf10 Ubb Aspm Pcna-ps2 Kif15 Fasn Rrm2 Mad2l1 Pola1 Ywhaz H3c13 Odc1 Rpl15 Sfxn1 Klhl9 Nek2 Uhrf1
Cnn3 Ddx5 Stmn1 Tedc1 Mastl Kif4 H2ac12 Ckap2 Tubb5 Hprt1 Scd2 Kpna2rt Gm15387 H3c15 Cenpf Smc2 Ighv3-6 Stum Fkbp1a Psma1 Dpysl2 Hmgb2 Pax5 Prim1 Aurka
Hmgn1 Hmgn2 Top2a Anln Cbx3 Rangap1 Hnrnpa1 Caprin1 Marcksl1 Wee1 Tuba1b Prps2 Tspan6 Acsl3 Plk1 Ticrr Paics Gm10182 Tcp1 Tpmt Ezh2 Kcng1 Pbk Pcna Mlec
Cse1l Thrb Enpep Kif18b Ccnb1 Ubr7 Alpl H2bc22 Nup62 Dnmt1 Cbx5 Nop10 Rpl7a Atp1b3 Dut Igfbp4 Chchd10 Gm8797 Blnk Pclaf Macroh2a1 Lyar Espl1 Cdv3 Eif4a3
H2bc9 Nkrf Lig1 Rag1 Park7 Aurkb Fam111a Arl6ip1 Srsf7 Tnfrsf19 Gm10123 H2bc13 Gm4366 Sgo2a Idi1 Atad2 Hnrnpc Hnrnpa3 Nap1l1 Ndc1 Hmmr Hsp90aa1 Ccnb2 Srsf2 Cdk1
Lmnb1 Ipo5 Ighg2b Raver1 Gtse1 Gm7488 Ebf1 Rbbp7 Cd79a H3c2 Cdca7 Cdca8 Ass1 Kpna2 RP23-325D10.3 Nucks1 Nono Il33 Xpo1 Cenps Mcm2 Ppic Ptbp1 Calm1 H2bc8
Tpx2 Cks1b Nup50 Zfp521 Ppia Lgals9 Cplx2 Bub1b Mcm4 Chek1 Ect2 H2ac23 Cd93 Rab10 Ppa1 Dtl Lef1 Nedd9 Slc16a1 Trim16 Kif11 Ptma H2bc14 Ndc80 Mgat5
